Organism: Homo sapiens
Source: Enrichr library LINCS L1000 Chem Pert
Set type: genes differentially expressed after treatment with a drug or compound
Resource: https://clue.io/

Up-regulated or higher (55):
IKBKB NAXD HDGFL3 IFT74 GNB5 DSG2 ALPG ASAP3 SPP1 GHR EP400 GPR12 BABAM1 ADH5 ERG28 CTBP2 BBIP1 CDS2 NCK2 CA12 ABL1 LGMN HTR5A DNAJC9 CIZ1
EPRS1 OR10J1 CDC25B ARL6IP4 LMX1B CFAP45 GMNN DTNA SORBS3 PROS1 TBC1D31 ARHGAP28 CLPX BATF MSH6 HAVCR1 NQO2 TENT4A CR2 C6orf47 NIPSNAP1 ARHGAP19 CHMP2B CHRDL1 CBFA2T2
CDK2 NRIP3 CRISP1 PRG4 CLTA

Down-regulated or lower (46):
- GRK3 (G protein-coupled receptor kinase 3)
- APOC4 (apolipoprotein C4)
- CCDC25 (coiled-coil domain containing 25)
- ACTB (actin beta)
- ADM (adrenomedullin)
- OGT (O-linked N-acetylglucosamine (GlcNAc) transferase)
- BMP7 (bone morphogenetic protein 7)
- COMT (catechol-O-methyltransferase)
- TIMM17B (translocase of inner mitochondrial membrane 17B)
- CHD7 (chromodomain helicase DNA binding protein 7)
- CIAO3 (cytosolic iron-sulfur assembly component 3)
- ABHD2 (abhydrolase domain containing 2, acylglycerol lipase)
- CDC16 (cell division cycle 16)
- KIFBP (kinesin family binding protein)
- ADAM5 (ADAM metallopeptidase domain 5 (pseudogene))
- GFI1B (growth factor independent 1B transcriptional repressor)
- PSME2 (proteasome activator subunit 2)
- PHC1 (polyhomeotic homolog 1)
- ARL1 (ARF like GTPase 1)
- FXYD3 (FXYD domain containing ion transport regulator 3)
- EXT1 (exostosin glycosyltransferase 1)
- EID1 (EP300 interacting inhibitor of differentiation 1)
- CES3 (carboxylesterase 3)
- AMD1 (adenosylmethionine decarboxylase 1)
- CNOT4 (CCR4-NOT transcription complex subunit 4)
- TMEM267 (transmembrane protein 267)
- DEGS1 (delta 4-desaturase, sphingolipid 1)
- H2BC5 (H2B clustered histone 5)
- ZC2HC1C (zinc finger C2HC-type containing 1C)
- ATP2C1 (ATPase secretory pathway Ca2+ transporting 1)
- BAD (BCL2 associated agonist of cell death)
- ANKRD2 (ankyrin repeat domain 2)
- LSR (lipolysis stimulated lipoprotein receptor)
- FEZ2 (fasciculation and elongation protein zeta 2)
- NOP14-AS1 (NOP14 antisense RNA 1)
- LAGE3 (L antigen family member 3)
- DUSP3 (dual specificity phosphatase 3)
- IL27RA (interleukin 27 receptor subunit alpha)
- AURKA (aurora kinase A)
- SATB1 (SATB homeobox 1)
- WASHC3 (WASH complex subunit 3)
- MYL9 (myosin light chain 9)
- FGFR3 (fibroblast growth factor receptor 3)
- CMPK1 (cytidine/uridine monophosphate kinase 1)
- DCAKD (dephospho-CoA kinase domain containing)
- PGRMC1 (progesterone receptor membrane component 1)

Gene set: CPC011 VCAP 24H-sertraline hydrochloride-10.0
